Organism: Mus musculus
Source: Enrichr library RNAseq Automatic GEO Signatures Mouse
Set type: genes differentially expressed between conditions of a GEO RNA-seq study

Up-regulated or higher (250):
Alpl Olfml3 Hspa8 Rabif Zfp968 Cul5 Gm4724 Fam81a Capza1 Dgkq Igsf21 Slc25a17 Cyb561 Cdk11b GM20388 Kcnk3 Npy Grxcr2 Col28a1 Wnt6 Clic4 Vwa3b Cgnl1 Scg3 Olfml2a
Naa12 Lhfpl5 Shc4 Urah Lingo4 Septin2 Slitrk5 Rabl2 Gpnmb Cyp26b1 Tubb3 Tmem151b Gas2l3 Lmntd1 Prph2 Tcf7l2 Tesc Tafa3 Trh Rph3a Zfp444 Gm10359 Kcna10 Zfp709 Sez6l
Nrsn1 Ace 1700030K09Rik Atp2a3 Atp1a3 Cntnap4 Capzb Slco1a6 Mief1 Tagap1 Lgals3 Jph3 Stmn3 Slc68a1 Txk Tuba8 Rps3a1 Ptprz1 Pts Mob3b Cplx1 C1qb Gm17709 Scnm1 Atmin
Maml3 Lpcat2 Arhgap15 Gdap1l1 Rpl3 Hhex Tmem106a Rpgrip1 Nefm Nxpe4 Gm12671 Arid3b Tmem151a Reep1 Cntn1 Klhl42 Tmem130 Sytl3 Fam131c Slc27a3 Ece1 Itga10 Resp18 Ttc24 Chga
Zfp109 Snap25 Rab3a Mgat5 Ncs1 Wdr31 Vgf Carmil2 Mtus2 Gm19427 Ina Cda Dpp4 Scn3b Sack1g Fcrl2 Golga7b Clec2l Sox2 Tspyl5 Arl3 Ndrg4 Actl6b Hs6st2 Per3
Rpl30 Pten Kif1b Sv2a Sarm1 Rab6b Myh6 Snx22 Chgb Ache Prune2 Sin3a Gm45062 Gdap1 Pi4k2a Lin7a Nrxn1 Aldh4a1 Zfp317 Pcdhac1 Mbnl1 AC139131.1 Rundc3a Sult4a1 Nrip3
Rbfox3 Sulf2 Recql5 Rps7 Tbk1 Cdc42ep3 Btg2 Ssr3 Zfp696 Usp9x Pheta2 Hyi Kif5a Mreg Slc22a15 Bmerb1 Nnmt Stoml1 Camk2b Chrnb2 Sned1 Chrna1 Reep6 Slc34a3 Lrrc3c
Spata31e3 Sncb Gtpbp1 Krt222 Cacng2 Cdkl4 Alkbh5 Zbtb21 Cdr2l Pnpt1 FUT10 Csnk1g1 Lhfpl4 Pvalb Rhobtb1 AC149090.1 Nalf1 Rhbdd2 Mapk8ip2 Syt2 Cep41 Cerkl Pcdha11 Cyyr1 Nefl
Slitrk3 Coro2b Pacsin1 Sgip1 Folr2 Scn2b St8sia3 Gabrb3 Pstpip1 Arfgef3 Nefh Syp Cast Lipo3 Kdm6a Zc3h12c Ca7 Fcrlb Ubb Cox15 Smim10l1 Med1 Hsd17b7 Myzap Cstf2t
Lcor Pik3c2b Plekha2 Fam216b Disp2 Cd47 Hmgn2 Fabp3 GM10040 Lrrc4c Frmpd1 Phgdh Rab3c Pyroxd2 Aph1b Ahcy Hdac1 Hcn3 Adnp Clec7a Otof Cabp2 Tmem179 Penk Cd164l2

Down-regulated or lower (250):
Ablim1 Actr1a Adat2 Ahcyl AI429214 Akr1b1 Alox12e Alyref Anapc13 Aqp4 Arhgap44 Arhgef11 Atp5f1e Atp5me Atp5mf Atp5mg Atp5mj Azin2 BC002163 Bola2 Btbd17 Ca12 Calml4 Capza1-ps1 Ccl21a
Cd1d2 Cdyl2 Cela2a Cemip2 Cenpm Cnmd Cops9 Cox6c Cox7c Crip1 Ctdsp2-ps Cxcr4 Dera Dmc1 Dpy19l1 Dynll2 Edem1 Efcab14 Eif3s6-ps2 Eif5al3-ps Eloa Elob Emc1 Epyc Fam219b
Ffar4 Fnta Fst Gan Gfra3 Glo1-ps Gm10076 Gm10177 Gm10182 Gm10263 Gm11942 Gm12191 Gm12222 Gm12481 Gm12663 Gm13394 Gm13456 Gm13803 Gm14150 Gm14388 Gm15195 Gm15459 Gm18180 Gm21596 Gm3375
Gm3508 Gm4149 Gm4353 Gm44389 Gm4989 Gm5575 Gm5898 Gm5909 Gm6166 Gm6594 Gm6756 Gm7125 Gm7293 Gm7336 Gm7658 Gm7809 Gm7887 Gm7901 Gm8186 Gm8797 Gm9726 Gm9847 Grhl2 Grin2b H2-DMb2
H2-T10 H2af-ps2 Hacd2 Hdac1-ps Hipk1 Hmga1b Hmgn2-ps Hoxd4 Ing5 Ints13 Irak4 Kcnc3 Kdm5b Kpna2rt Ldhb-ps Lgr4 Lmod1 Lpar2 Lrig2 Lrmda Lsm14b Mal2 Man1a2 Mau2 Mfap3
Mfhas1 Mgll Mllt6 Mrpl33 Mrpl51 Msi2 Myadm Myf5 Myg1 Naa38 Nav1 Ndufa1 Ndufa11 Ndufa12-ps Ndufa2 Ndufa3 Ndufa5 Ndufc1 Nfix Nrip2 Oaz2-ps Opcml Oxa1l Oxr1 Padi2
Pde3a Phgdh-ps1 Pianp Pigv Pla2g4a Pm20d1 Rbp4 Ppihl Ppp1cb Prdm11 Cap1 Psmc3ip Ptp4a2 Purg Rapgef2 Rasgrf1 Rhoc Rnf26rt Robo1 Romo1 RP23-179K7.3 RP24-78F23.1 Rpl3-ps1 Rpl31-ps8 Rpl35rt
Rpl36 Rpl36-ps3 Rpl36al Rpl36a Rpl37 Rpl37a Rpl37rt Rpl38 Rpl39 Rpl41 Rplp1rt Rplp2 Rps17 Rps18-ps5 Rps18-ps6 Rps2-ps9 Rps21 Rps27 Rps27rt Rps28 Rps29 Rps3a2 Rps3a3 Rps7-ps3 Sc5d Sec61g
Selenbp2 Sem1 Serping1 Sfrp1 Sfxn2 Sh3d19 Shisa4 Slc44a3 Slc6a2 Slirp Smad7 Smim7 Snrpg Socs6 Spcs3 Stk38l Strn Supt16 Tdg-ps Tdg-ps2 Tdrd3 Tmem132c Tmem163 Tmem18 Tmem256
Tmem258 Tmem87a Tomm7 Tpm3-rs7 Tsn Tuba1c Ubash3b Ubb-ps Ube2l6 Ubl5 Umodl1 Upf1 Uqcr10 Uqcr11 Uqcrq Usp22 Vangl1 Vav3 Wdr83os Zdhhc2 Zfp248 Zfp52 Zfp868 Zscan29

Gene list: Splicing-Dependent Rest Deafness Corti GSE111603 2
Study: GSE111603
